Organism: Homo sapiens
Source: Harmonizome dataset NIBR DRUG-seq U2OS MoA Box Gene Expression Profiles
Set type: drug perturbation
Association: gene-drug perturbation associations by differential expression of gene following drug perturbation
Measurement: gene expression by RNA-seq

Increased expression (2):
- THOC6 (THO complex subunit 6)
- HDAC5 (histone deacetylase 5)

Decreased expression (7):
OARD1, PKIB, BNIP3, GOSR1, ESD, HNRNPDL, RAP2A

Gene set: AF-76-FL46_10uM
Dose=10uM, Gabexate, NF-kappaB (NFKB) Activation Inhibitors;MATE1 Inhibitors;Tryptase Inhibitors;AP-1 Inhibitors targeting TPSAB1, SLC47A1, JUN (Novartis, 3447)
Link: https://pubchem.ncbi.nlm.nih.gov/compound/3447
